Organism: Homo sapiens
Source: Harmonizome dataset NIBR DRUG-seq U2OS MoA Box Gene Expression Profiles
Set type: drug perturbation
Association: gene-drug perturbation associations by differential expression of gene following drug perturbation
Measurement: gene expression by RNA-seq

Increased expression (28):
UBC RPS5 RPS9 LGALS1 NDUFA11 FAU SSR4 PSMB3 POLR2L RPS11 BLVRB COX5B NDUFS7 ELOB GSTP1 RPL28 UBA52 CDC20 RNF181 NAA38 C19orf33 DDTL TIMM8B JPT1 NDUFB11
MRPL13 S100A9 UFC1

Decreased expression (40):
- MAFF (MAF bZIP transcription factor F)
- TPM3 (tropomyosin 3)
- KRTAP2-3 (keratin associated protein 2-3)
- CKAP4 (cytoskeleton associated protein 4)
- MCMBP (minichromosome maintenance complex binding protein)
- IL10RB (interleukin 10 receptor subunit beta)
- PIANP (PILR alpha associated neural protein)
- MAP2K3 (mitogen-activated protein kinase kinase 3)
- MBOAT2 (membrane bound glycerophospholipid O-acyltransferase 2)
- FNBP4 (formin binding protein 4)
- ZMYM3 (zinc finger MYM-type containing 3)
- ATP6V0C (ATPase H+ transporting V0 subunit c)
- CASP9 (caspase 9)
- RNF168 (ring finger protein 168)
- RAPGEF2 (Rap guanine nucleotide exchange factor 2)
- USP3 (ubiquitin specific peptidase 3)
- HNRNPA2B1 (heterogeneous nuclear ribonucleoprotein A2/B1)
- COPS7A (COP9 signalosome subunit 7A)
- ERH (ERH mRNA splicing and mitosis factor)
- IFT54 (intraflagellar transport 54)
- CAPZA1 (capping actin protein of muscle Z-line subunit alpha 1)
- CTNNA1 (catenin alpha 1)
- ERCC3 (ERCC excision repair 3, TFIIH core complex helicase subunit)
- UBE2L6 (ubiquitin conjugating enzyme E2 L6)
- DKC1 (dyskerin pseudouridine synthase 1)
- PODXL (podocalyxin like)
- PCBP1 (poly(rC) binding protein 1)
- ZDHHC2 (zDHHC palmitoyltransferase 2)
- PRELID3A (PRELI domain containing 3A)
- AP2A2 (adaptor related protein complex 2 subunit alpha 2)
- RAVER1 (ribonucleoprotein, PTB binding 1)
- STRIP1 (striatin interacting protein 1)
- CEBPB (CCAAT enhancer binding protein beta)
- PARP1 (poly(ADP-ribose) polymerase 1)
- ANXA6 (annexin A6)
- PDCD7 (programmed cell death 7)
- MGST1 (microsomal glutathione S-transferase 1)
- AP1M1 (adaptor related protein complex 1 subunit mu 1)
- SLC2A1 (solute carrier family 2 member 1)
- PSMD11 (proteasome 26S subunit, non-ATPase 11)

Gene set: BE-85-CH49_0.01uM
Dose=0.01uM, 3-Bromopyruvic acid, HK2 inhibitor targeting HK2 (Novartis, 70684)
Link: https://pubchem.ncbi.nlm.nih.gov/compound/70684
